Organism: Homo sapiens
Source: Harmonizome dataset CM4AI KOLF21J CRISPRi Gene Perturbation Atlas
Set type: gene perturbation
Association: gene-gene perturbation associations by differential expression of gene A following perturbation of gene B
Measurement: gene expression by RNA-seq

Increased expression (207):
PCDHA2, MS4A4A, GPR52, IGFL3, GNLY, HEATR9, NDST4, PKP1, PGBDF, FAM180A, MAP3K7CL, CD6, ATP13A4, ATP13A5, OR2A25, ERAS, FAM3D, TBX20, FAM187B, UPK3A, UPB1, TM4SF20, ABCA6, SPAG8, SGCA,
SGCG, RBP4, ANKRD30B, C5orf46, NLRP3, ACY3, THSD1, DLL4, RFPL2, OTUD6A, C1orf146, KHDC3L, KCNE1, CRX, CX3CR1, NUDT18, LPO, NXPE4, SPMIP1, NSG2, TMEM271, SMIM38, ALPG, ZAR1, AVPR1B,
MGAM, LOC124906892, MAB21L4, TAFA3, DEFB131B, EPCIP, H4C12, LHFPL7, LY6L, GLYATL1B, STPG3, CFAP107, GARIN6, SMLR1, SMPX, PGA5, PLD4, ST3GAL5, SAA4, LRIT3, MSX1, NR1I3, OR8D4, SAMD15, FAM131C,
FRK, ABCA9, GATA4, MROH5, CNTN6, LTF, PXDC1, ASIC4, ZAR1L, FAM43B, COL9A2, CYP2A6, DGCR6, RSPH10B2, SERPINB11, EDN3, CCNI2, SLC13A2, RGS13, TCEA3, CNTF, LCN9, DNAJB13, AKR1B15, CCL27,
NPPA, TIGIT, HLA-DMB, BCL2L15, CTSF, TG, POU4F1, LY96, PTPN20, UTS2B, FSHR, DSC1, KCNN4, BCO1, EVPLL, CHMP1A, RETN, OTOP2, CGB7, COX6A2, CDH10, CPA3, CIDEA, FZD1, TBC1D28,
SLC17A3, AOC3, GH2, SLC18A1, GOLGA8R, PATE2, BTG4, RTN4RL1, OR11G2, TRPM3, NAT16, CHAT, ADRA2A, ZNF474, MZB1, ZMYND15, RORC, TOPAZ1, TMPRSS12, CXorf58, NPY2R, TTC24, GOLGA8T, KMO, LANCL3,
GRIA4, IQUB, FDXACB1, AGER, WAS, VWC2, SNPH, CNTN5, ATAD3C, ZFPM2, ESF1, RBM46, MAZ, MVD, ELAPOR2, CDKN1B, DUSP4, NIF3L1, NCMAP, FAM167A, CFAP44, ISG15, PNMA2, MAGIX, IFT70A,
FGR, GRIN3A, TMEM204, TOGARAM1, LIPA, FST, AKAP12, MANSC1, UNC5D, PRKCG, CD300A, B3GALT1, HECW2, FSCN1, TRIM35, MRPL2, ARHGEF37, USP31, MAGOH, CCDC146, RGS7BP, ELL2, RRAS2, ANXA4, MED12,
SUMF1, PEX1, NIPSNAP2, ZMAT5, TCF20, EIF3J, PCDHGA1

Decreased expression (93):
- SPINT4 (serine peptidase inhibitor, Kunitz type 4)
- EXOC3L1 (exocyst complex component 3 like 1)
- GSTT2B (glutathione S-transferase theta 2B)
- PTTG2 (pituitary tumor-transforming 2)
- MIA (MIA SH3 domain containing)
- LIPG (lipase G, endothelial type)
- NUTM2A (NUT family member 2A)
- LOC390937
- TSKS (testis specific serine kinase substrate)
- GFRA1 (GDNF family receptor alpha 1)
- HMX2 (H6 family homeobox 2)
- A1CF (APOBEC1 complementation factor)
- TGM2 (transglutaminase 2)
- SHBG (sex hormone binding globulin)
- C17orf78 (chromosome 17 open reading frame 78)
- ACRBP (acrosin binding protein)
- ASCL2 (achaete-scute family bHLH transcription factor 2)
- ARHGAP15 (Rho GTPase activating protein 15)
- OLFML1 (olfactomedin like 1)
- DUSP8 (dual specificity phosphatase 8)
- CEL (carboxyl ester lipase)
- EVI2A (ecotropic viral integration site 2A)
- GJC2 (gap junction protein gamma 2)
- CRTAM (cytotoxic and regulatory T cell molecule)
- LMNTD1 (lamin tail domain containing 1)
- FAM240C (family with sequence similarity 240 member C)
- TMEM190 (transmembrane protein 190)
- PCDH19 (protocadherin 19)
- COL17A1 (collagen type XVII alpha 1 chain)
- HEPH (hephaestin)
- ZBTB47 (zinc finger and BTB domain containing 47)
- CNNM4 (cyclin and CBS domain divalent metal cation transport mediator 4)
- GUCY1B1 (guanylate cyclase 1 soluble subunit beta 1)
- IARS2 (isoleucyl-tRNA synthetase 2, mitochondrial)
- FUT2 (fucosyltransferase 2 (H blood group))
- PCDHA5 (protocadherin alpha 5)
- PIP4P2 (phosphatidylinositol-4,5-bisphosphate 4-phosphatase 2)
- C17orf100 (chromosome 17 open reading frame 100)
- CREB3 (cAMP responsive element binding protein 3)
- DUSP28 (dual specificity phosphatase 28)
- INTS6 (integrator complex subunit 6)
- CFAP95 (cilia and flagella associated protein 95)
- APOE (apolipoprotein E)
- GPHRB (golgi pH regulator B)
- EYA3 (EYA transcriptional coactivator and phosphatase 3)
- ASB18 (ankyrin repeat and SOCS box containing 18)
- OGT (O-linked N-acetylglucosamine (GlcNAc) transferase)
- RMND5A (required for meiotic nuclear division 5 homolog A)
- SCN8A (sodium voltage-gated channel alpha subunit 8)
- NHLH2 (nescient helix-loop-helix 2)
- AKAP6 (A-kinase anchoring protein 6)
- SH3BP5 (SH3 domain binding protein 5)
- CMTM8 (CKLF like MARVEL transmembrane domain containing 8)
- CDC16 (cell division cycle 16)
- ANKFN1 (ankyrin repeat and fibronectin type III domain containing 1)
- SNAI3 (snail family transcriptional repressor 3)
- MRPL18 (mitochondrial ribosomal protein L18)
- TBC1D22A (TBC1 domain family member 22A)
- MYRIP (myosin VIIA and Rab interacting protein)
- CHAF1B (chromatin assembly factor 1 subunit B)
- SSTR2 (somatostatin receptor 2)
- RNPS1 (RNA binding protein with serine rich domain 1)
- CATSPERT (catsper channel auxiliary subunit tau)
- LIPT2-AS1 (LIPT2 antisense RNA 1)
- ETS2 (ETS proto-oncogene 2, transcription factor)
- GSTK1 (glutathione S-transferase kappa 1)
- CCNY (cyclin Y)
- MMP21 (matrix metallopeptidase 21)
- HLA-DOB (major histocompatibility complex, class II, DO beta)
- SNCG (synuclein gamma)
- AGPAT1 (1-acylglycerol-3-phosphate O-acyltransferase 1)
- TWIST2 (twist family bHLH transcription factor 2)
- OGDHL (oxoglutarate dehydrogenase L)
- NCAN (neurocan)
- AP1S2 (adaptor related protein complex 1 subunit sigma 2)
- NRSN1 (neurensin 1)
- ACSL6 (acyl-CoA synthetase long chain family member 6)
- SNUPN (snurportin 1)
- RTKN (rhotekin)
- ATG3 (autophagy related 3)
- AGO4 (argonaute RISC component 4)
- PCGF6 (polycomb group ring finger 6)
- KIZ (kizuna centrosomal protein)
- HNRNPA1L2 (heterogeneous nuclear ribonucleoprotein A1 like 2)
- SNX9 (sorting nexin 9)
- MYO15B (myosin XVB)
- PHEX (phosphate regulating endopeptidase X-linked)
- EED (embryonic ectoderm development)
- GLRX3 (glutaredoxin 3)
- S1PR5 (sphingosine-1-phosphate receptor 5)
- ZNF276 (zinc finger protein 276)
- RRP9 (ribosomal RNA processing 9, U3 small nucleolar RNA binding protein)
- SFSWAP (splicing factor SWAP)

Set: SIM2
single-minded family bHLH transcription factor 2. This gene represents a homolog of the Drosophila single-minded (sim) gene, which encodes a transcription factor that is a master regulator of neurogenesis. The encoded protein is ubiquitinated by RING-IBR-RING-type E3 ubiquitin ligases, including the parkin RBR E3 ubiquitin protein ligase. This gene maps within the so-called Down syndrome chromosomal region, and is thus thought to contribute to some specific Down syndrome phenotypes. Alternative splicing of this gene results in multiple transcript variants. [provided by RefSeq, Sep 2014] (NCBI Entrez Gene Database, 6493)
